# CPC005 MCF7 24H-indirubin-10.0

Organism: Homo sapiens
Source: Enrichr library LINCS L1000 Chem Pert
Set type: genes differentially expressed after treatment with a drug or compound
Resource: https://clue.io/

Up-regulated or higher (26):
ABCA1 ADH5 AKTIP ALDOB AMDHD2 AMT AMZ2 BNC2 C2orf68 CASKIN2 CCL18 CDHR1 CLN3 ERLIN1 GRIN1 KANSL1L KAZN KCND3 LOC100170939 METTL4 NOC2L RANBP9 RPAP1 SYNGR3 TBC1D1
USP14

Down-regulated or lower (4):
ATP9A, CASP10, CD27, CUL4B
